# MAPK1 knockdown 96h MCF7

Organism: Homo sapiens
Source: Enrichr library L1000 Kinase and GPCR Perturbations
Set type: genes differentially expressed after knockdown, knockout, mutation or overexpression of the named gene
Resource: https://clue.io/

Up-regulated or higher (300):
ACAP2, ACOXL, ACTG1, ADCK2, AGRP, ALMS1, ALOXE3, AMELX, ANKMY1, ANKS1B, ANP32CP, AOC4P, AP4M1, APC, APEX2, ARHGEF10, ARHGEF15, ARHGEF4, ARMH3, ARR3, ASIP, ASTN1, ATPAF2, AVPR1A, BCL7B,
BIN3-IT1, BRAF, BTG4, BTRC, C22orf31, CADM3, CADM4, CALM2, CAMKMT, CASKIN2, CCDC106, CCDC40, CDC14A, CDH20, CDK12, CDKL2, CEP43, CEP97, CERNA1, CFAP74, CHMP6, CHRND, CHRNE, CIITA, CLCN5,
CNNM2, CNOT4, COLQ, COQ7, CPEB3, CREBBP, CSH1, CSH2, CSHL1, CYP11A1, CYRIB, DAB1, DCLK2, DCTN1, DEFB126, DGCR2, DGKI, DLEC1, DLGAP1, DLX6, DNAAF8, DNAH6, DNAI2, DNAJB12, DNAJC16,
DOCK9, DOP1B, DRC3, DRD1, DRD3, DUSP21, DVL2, EEF1AKMT2, EEF2, EFNA2, EFR3B, ELOA2, EPB41L4A-DT, ERICH1, ESR2, ESS2, ETV3, F11R, FAM106A, FAM182B, FAM204A, FAM215A, FBXO11, FBXO22, FCGR1A,
FETUB, FOXD2, FSCN2, FTO, FUT1, GAK, GARNL3, GFRA2, GH1, GH2, GHRHR, GLP2R, GMEB1, GNA11, GNRHR, GPR4, GPR50, GPR6, GPX5, GRIP1, GRK4, GTPBP1, GUCY1A2, H2BC11, H2BC3,
HBB, HLA-DRB4, HMGB1, HOXA2, HOXD9, HRH2, HSD3B1, HYAL4, HYDIN, IFNA16, IFNA6, IGF2R, IGHA1, IGSF9B, IMPG1, ING2, ITGB3, JHY, KCNC3, KCNH4, KCNJ4, KCNK7, KDM4C, KIF17, KLHL22,
KRT85, LCOR, LETM1, LILRA5, LIMS3, LINC00588, LOC100093698, LOC100130354, LOC100130741, LOC389906, LRRC23, LRRN2, LRRTM4, LZTR1, MAGEL2, MAGOH2P, MAK, MAP1A, MBL1P, MCCC1, MCF2, MCPH1, MED25, MFAP3L, MGA,
MMRN2, MRPS18C, MTHFSD, MYCT1, NAGLU, NEK1, NEK11, NEURL1, NOVA2, NR5A1, NRDE2, NRIP2, NUDT7, OPN1SW, OPRM1, OR2F2, OSGIN2, PABPC1, PAX8, PBOV1, PCDH11X, PCDH12, PCDHGA1, PDE12, PDGFB,
PIAS4, PKD2L2, POFUT2, POLR2A, POU3F1, PPIA, PPP3CA, PRO2964, PRX, PTPRB, PTPRJ, RAB40A, RAB7A, RAG2, RBM4, RBMXL2, REPIN1, RIBC2, RIMS2, RNF40, RPL3, RPL7, RPS2P45, RS1, RUBCN,
RUNX2, RXFP3, S100G, SAFB2, SEC14L3, SEC14L4, SEMA3F, SEMG2, SIX5, SLC15A1, SLC25A17, SLC26A1, SLC38A7, SLC68A1, SLC6A20, SLC9A1, SMPD1, SMPD3, SNAPC5, SNN, SP2, SPHK2, SPIN2A, SPR, SRPK2,
SSUH2, ST7L, STARD3, STOML1, STS, TAB1, TAS2R7, TBC1D22A, TBX19, TBX2, TCL1B, TCP10L, TEX12, THTPA, TMEM209, TMF1, TNXB, TPT1, TRAV8-3, TREML2, TRIP4, TRMT9B, TRPC2, TRPV1, TTC22,
TULP1, TXNRD2, UBOX5, URB1, USP19, USP22, VPS11, VPS50, WASHC5, XIST, YTHDC1, ZBTB44, ZC3HAV1, ZFHX2, ZFP2, ZFTRAF1, ZKSCAN8, ZNF154, ZNF235, ZNF280B, ZNF3, ZNF362, ZNF41, ZNF460, ZNF500

Down-regulated or lower (300):
UBASH3A, JPH2, RNF10, GLI2, TBC1D2B, HCG4B, RECK, RRH, B3GNT4, PDCD1LG2, RPS3A, CYP3A43, KLHL35, STAMBPL1, WNT8B, LOC100130331, KIR2DL1, PDE11A, GPR176, MYL3, CMKLR1, C3orf36, NYX, SART3, CRYGB,
LMAN1L, PGK2, NCR1, IST1, ADPRH, KHDC4, ACTN3, MAP3K2, TRPM3, C14ORF56, SLC13A3, IL1RAPL2, CLPS, SLC34A1, CACNA1S, ACAP1, AKAP6, ISCU, ARL6IP4, VENTXP1, SPEG, CHST4, ATXN7L1, C16orf95, SH3GL3,
TRPC7, MTERF4, KCNAB3, COL8A1, RASGRF1, CCDC93, PCDHB8, PRY, SLC28A2, KIAA0509, CTRC, IMPG2, MRE11, GOLIM4, RBM34, TRIM10, IFNG, ATOH1, C13ORF41, KRT35, GJC2, MYOZ3, PIN1P1, QPCTL, PCNX2,
PROZ, GLE1, ADPRM, CAPN5, RACK1, HSF2BP, CCDC82, RNASEL, TEX13A, ARHGAP26, RPS16, SLC19A4P, MBTPS2, IL23A, ADAM20, TSPO2, CDK3, LOC100507284, KRT84, PDE4A, PCDHGB5, RPL18, ZMYM6, CYLC1, ULK4,
TTTY2, ECE2, RPL11, RGS6, PRODH2, IL18RAP, OSGEPL1, SCAND2P, INS, INSL6, GRK2, TAAR5, PSG11, OR12D3, HABP4, PSPN, OCM2, AAAS, NSUN7, DRICH1, INVS, PNLIPRP1, ZNF484, COL4A6, KLKB1,
CCNI, GUCA1B, TAFAZZIN, SLCO1A2, CPN1, ARMC6, GRIP2, PPARA, IL26, ADH6, F11, MYO3A, PRDM5, OR6A2, SF3B3, SLC25A30, CACNA1C, MAPKAPK5-AS1, RPS28, NPRL2, MTMR8, ADRA1A, DPY19L1, HFE, CHD2,
MIP, ADGRV1, HNRNPA3P1, CNGB3, CLUL1, CACNG5, ELAC1, LFNG, OSBPL7, CXCR6, IL22, CASQ1, POLG, RBMY2FP, ASB1, NRAP, OPRD1, SYN3, OR7E19P, KRTAP5-9, DMC1, HAND2, OR2W1, SLC4A5, PMCHL1,
CYP2U1, SIRT3, RFPL3, RPL35, SPACA1, SGCD, KIR2DL3, XCL1, SMAD4, SAA3P, CDK5RAP2, IGH, OR7A10, SH2D2A, TAF1, HS3ST3B1, NSMCE4A, SLC6A13, OTULINL, ZFR, FLJ11292, TIMELESS, PRAMEF10, CRYBB2P1, HPSE2,
ZNF215, MLLT10, REG1CP, SLC22A2, FRS3, HECW1, OR2S2, GTF3C3, ANKRD49, IL9R, CCDC71, TNNI3K, HCG9, TRD, NPVF, MAML3, KRTAP1-3, PDE1C, E2F4, HLCS, MS4A5, IRGC, TBX6, CTCF, TAS2R4,
SLC5A2, THSD4, KRT83, ZIC4, OR1D2, SPTBN4, HNF4G, PSG1, CABP5, LOC100507164, GPR45, TAS2R9, FAM131B, SOS2, CCDC186, WDR62, LOC100505960, PKD1L1-AS1, MASP1, MLEC, TBC1D29P, CHRNB3, PRDM10, CPA1, HOXD13,
SPAG7, ARMCX4, SCNN1D, ERN2, KIAA0319, TSPY1, OR1E1, MATN3, PPP1R3A, KIR2DS3, TRBC2, CACNB1, DKFZP434C153, PRKRA, POM121L2, OGFR, EFCAB11, TBL1Y, SEPTIN4, TUBB7P, MYCBP, PRKAA2, USH2A, SLC5A4, RPS14,
SOX14, LRRC37BP1, UTY, PRKG1, NAA50, ZFP64, ADAM18, NGDN, SNHG3, MGC4859, CEMP1, FASLG, PDPR, LDB3, S100A5, ADCY10, CNGB1, FAM186A, RPL29, DUX1, KRT36, ZFY, AKIRIN2-AS1, CELA3B, CYP3A4
